Organism: Homo sapiens
Source: Enrichr library Gene Perturbations from GEO
Set type: genes differentially expressed after knockdown, knockout, mutation or overexpression of the named gene
Resource: http://www.ncbi.nlm.nih.gov/geo/

Up-regulated or higher (326):
CELF1, TMEM45A, SNORD13, CALCB, TOB1, ATF3, BLZF1, SRRD, LYSMD2, MBD6, RGS17, TMEM17, SLC25A51, GTF2B, DUSP19, SLC29A2, ADAMTS1, ZZZ3, AMD1, TCP10L, H1-0, CGA, STK38, STAMBPL1, ENPP4,
CREBZF, OCEL1, NFKBIA, VEZF1, DMTF1, KIF2C, GSK3B, WASHC1, PCMTD1, TUBB3, CHIC2, CA8, KIAA0513, GPS2, DDX55, JUND, PCDH18, SETD1A, ZNF738, ZNF549, TYK2, LOC100128288, BTAF1, NAPB, PDGFRL,
SIX4, PNMA8A, SGCE, ARIH1, C2orf42, LOC645166, XTBD1, ANKRD10, ASPM, YTHDF2, DNAJB6, CLK4, MAGT1, SLC1A3, SLC2A3, CRKL, HTATIP2, SNORD68, FAM13B, FNBP4, CLDN15, UBR2, ITCH-IT1, RAB3C, ALPP,
SBF1, EVI5, PKIA, MBD4, CYP2J2, KBTBD2, APOLD1, LRRC37BP1, TMEM106A, POU4F1, RERG, MIS12, PABPC4L, LUC7L3, IFRD1, CXCR4, ZUP1, ZNF486, RNA28S5, METTL25, ATP6V0B, DDIT3, GPR137, ZDHHC8, METTL25B,
RSRC2, CENATAC, GLRB, UHRF2, MFSD11, COL7A1, TROAP, IER3, DNAJB11, SETD2, MIR503HG, ITPK1-AS1, INIP, TMEM106C, DDIT4L, RIC8B, BCL6, WASL, ARL17A, ZNF252P, YJU2B, PHF21A, NIPA1, LGALS1, MSRB1,
TSC22D3, NXF1, SIPA1L2, INPP1, SNAR-A1, FAM91A1, SAFB2, PURA, NPIPB5, IGFBP5, COX11, SNORD46, NFKB1, CHTOP, SNHG1, EFR3A, ZNF14, LOC729603, CDK19, PWWP2A, ACTR1B, NFIB, PRRG1, CCDC92, EPB41L4A-AS1,
SERTAD1, KLHL28, SLC35G2, KIF1A, ZNF721, CFAP74, TOP3B, TMEFF2, CKS2, CLCN7, ABCA3, PSTK, BUB1, GCC1, CCL2, MATCAP2, FAM199X, MGME1, IFNAR1, SIRT4, SLC71A3P, PURB, ADAT3, SNORA14B, PITPNM1,
POLQ, PNISR, GFOD1, SAT1, ZNF518B, LZTR1, TSLIG2, LRRFIP1, ZNF674, GLS, TMEM245, DHRS7B, RBM15, DR1, PJA2, ADGRL2, DOCK3, MCMDC2, POM121C, KHDC4, NKX2-2, DUSP1, INSIG1, AKR1C3, EPHX4,
DAGLB, GNPAT, CYP26B1, CYB5R1, BTG1, CDK9, NCOA7, ZDHHC7, TUBGCP4, RYBP, IL18, THOC1, SERTAD2, CLK1, BCYRN1, CCBE1, VGLL4, TRRAP, USP49, SLAIN1, FBXO34, QRFPR, STX16, HES1, RNU6-15P,
OVGP1, SCYL2, KIFC2, DIPK2A, CITED2, POLG, JUN, BRSK1, GOLGA6L6, SLC38A2, ATP13A1, SOX4, PWWP3B, YPEL3, SLC35B3, CXCL10, NFIL3, NDC1, TBC1D31, NR4A2, LIME1, LYG1, FAM184A, PPP1R15A, CSRNP1,
SP4, CYP2R1, CCN1, RNF103, RANGAP1, NELL2, OSTN, HSD17B7, PTPN12, BLOC1S6, GCN1, BMS1P1, FNBP1, RPRM, FOXD1, RSRP1, MCOLN1, BCHE, ST6GALNAC3, SLC25A44, SLC35A1, RPRD1A, ZNF143, GLCE, AURKA,
SSTR2, CXXC1, SERPINI1, ATP6V0A1, RAMP2-AS1, AK3, AOC4P, ZCCHC12, ATG4A, ZNF22, RNU6-1, NABP1, EMC3, FBXO33, RGMB, ADIPOR2, LMOD3, ZBTB48, CLK3, ZSCAN16, MORC2, THAP11, FAM53C, H2BC12, PCMT1,
HEY2, SDHAP2, CDKN1B, PNN, GPBP1, RSBN1, CDC20, BIRC5, KCNJ8, DGKQ, GPR37, WHR1, PRC1, MRPL34, BRD2, AURKB, TM7SF2, BANP, EIF4A2, STC1, PUM1, NPC1, CHORDC1, CNTNAP2, FZD9,
NLRP8

Down-regulated or lower (274):
AATF ACO2 ACOT13 ACSS1 ACY1 ADAM11 ADAP1 ADH5 AGPAT2 AIG1 AIP ALDH1B1 AMOT ANKMY2 APEX2 APIP APOC1 ASMTL ASS1 ATXN7L3B B9D1 BLOC1S1 BST2 BZW2 C1orf54
C1QL4 CA2 CAPN1 CDC45 CENPV CITED1 CKAP4 CNPPD1 CPNE1 CRABP2 CST3 CUEDC2 CUTC DARS2 DBNL DCPS DDX46 DERA DFFB DHFR DHRS11 DMAC2L DNPEP DPYSL4 DTNA
DUS4L DYNC1I2 EEF1A2 EEF1B2 EFHD2 EFNB3 EIF2S2 EPRS1 ESPNL ETFB EXOSC5 EXOSC6 FAH FAR2 FBRSL1 FDPS FGFR3 FIS1 FKBP10 FOXF2 FSTL1 FUBP1 FUOM FXYD6 GAL
GATD3 GLUD1 GMPS GPN1 GRK6 GSS GSTO1 GSTO2 HACL1 HEBP2 HEY1 HNRNPA1P10 HPS6 HTRA1 IAH1 ID3 IDH2 IFI35 IFITM2 IFT25 IGF2BP3 IRS4 ISG15 JPT1 KMT5A
LACTB2 LAMB1 LAP3 LAS1L LGALS3BP LGALSL LINGO1 LOC81691 LRFN4 LXN LY6E MACROH2A2 MAGOHB MAP3K6 MAPK12 MAPKAPK3 MARCKSL1 MCM5 MGST2 MIMS2 MIPEP MIR586 MOCOS MOV10 MRPL15
MRPL17 MRPL20 MRPL30 MRPS2 MRTO4 MSN MTHFD1 MTR NAA15 NASP NBL1 NBN NCS1 NIPSNAP1 NISCH NMRAL1 NPAS1 NSFL1C NT5DC2 NTAQ1 NTPCR NUDT2 NUP88 NYNRIN OAF
OARD1 ODC1 ORC3 OSGEP PAAF1 PALD1 PCGF6 PDCD5 PDSS1 PEX7 PFKL PHB2 PIR PISD PLD6 PLEKHG4 PLGRKT PLSCR3 PMF1 PMPCB POP1 PPOX PPP1R14A PRMT7 PROCR
PRORP PRPS2 PSEN2 PSIP1 PSMB10 PSTPIP2 PTGES3 QDPR RAB3IL1 RAB40B RABL6 RBBP9 RBM12 RBM3 RBPMS2 RCL1 REX1BD RFLNB RFTN1 RNF10 RNH1 RNU1-1 RNU1-3 RNU11 RNVU1-18
RNVU1-7 RPL29 RPP40 RPRML RPS21 RPS7 RRM2 RRP7A RWDD4 SCARNA18 SCO2 SDSL SEL1L3 SERPINF1 SERPINH1 SETMAR SLC24A1 SLC25A11 SLC25A15 SLC25A17 SLC25A6 SMAD6 SNORD96A SNUPN SOX18
SPC24 SPC25 SPON1 SRBD1 SRM SRSF3 SRSF6 SRSF7 STXBP2 SUCLG2 TACO1 TAMM41 TARDBP TBCB TEAD2 TIMM10 TIMM8A TIMP1 TMEM134 TMEM14B TMEM14C TMEM177 TMEM54 TOR3A TPGS2
TRAP1 TRIP13 TSPO TTC27 TXNDC5 TYMSOS UBAP2L UBL4A UFC1 UQCC2 UQCC5 VKORC1 VPS33A VPS36 VPS72 VPS9D1-AS1 WARS2 WDFY1 WDR77 WNT3A WSB2 XRCC5 YWHAE ZPR1

Gene set: TBK1 druginhibition human GSE53658 sample 1958
Study: GSE53658
